Gene list: sulfathiazole-1463
Species: Homo sapiens
Database: Harmonizome dataset CMAP Signatures of Differentially Expressed Genes for Small Molecules
Set type: small molecule perturbation
Association: gene-small molecule associations by differential expression of gene following small molecule perturbation
Measurement: gene expression by microarray

Increased expression (98):
AAGAB, AKT3, ALPK1, ARHGAP33, ATAT1, BCKDHB, C5AR2, CBL, CCL22, CCR2, CD48, CD58, CD82, CDC25C, CDC42BPA, CRTC1, CTDSPL, CUL3, DCTN2, DDX52, DESI2, DLGAP4, DSPP, DSTYK, EMID1,
ENPP4, ENTPD1, EPHX2, ERAP1, EXO5, F3, FEZ1, FGF21, GHRHR, GLYR1, GOSR2, GPATCH3, GRK3, GRM1, GSPT1, H1-4, HDAC11, HFE, HLCS, HPX, IFIT1, IL1RN, IRF9, ITIH2, KCNH2,
KLRD1, LRP6, MAFB, MAPK8IP3, MAPKBP1, MBD1, MBTD1, MEG3, NDUFA2, NFKBIB, NGLY1, NOS1AP, NTF3, OASL, OMD, OVOL2, PADI1, PGAP3, PHLDB1, PRDM2, RABEP2, RARRES2, RELN, RPL13P5, SCD5,
SCRN3, SH3BP2, SLC2A5, SLC3A1, SNCA, SOX15, SPDEF, SPTAN1, STRN, TBX6, THNSL2, TMEM242, TMEM259, TMPRSS2, TNFRSF25, TPM3, TRAK1, TRIL, TRMO, TUBA3C, XIAP, ZCCHC4, ZNF324

Decreased expression (97):
TRAPPC11, PPP1R13B, ACAD10, SERPINA5, CTC1, TRPM4, DDX54, H2AC13, TNFSF13, SMCO4, LMBR1L, CNGB3, ABCC4, CUEDC1, TSPAN5, MAP6D1, USP36, SULT2B1, ACTG2, EEF2KMT, LMCD1, SIRT6, DRC8, PLCXD1, UBQLN4,
CAMKMT, ZNF839, FAM30A, CBX4, TCTN1, DSCAM, CCT6B, SLC26A2, FSTL3, ZNF442, GAMT, OSMR, GUCY1B2, ERN1, SPSB1, KLF7, CNKSR1, KIZ, SPAG4, MINDY3, CDC42EP1, KLHL26, TAP1, PEX26, EGFL7,
OR7E47P, NHEJ1, CHML, INPP5J, ALOX12P2, FBXL2, SLC68A1, PLEKHM2, RIN2, PCOLCE2, PHLPP1, RNF31, PISD, SPINK4, GLRX, PTK6, BTBD7, SND1-IT1, ARVCF, SOX12, TSPAN1, TRMT1L, SLC25A21, FZD4, PRR4,
LZTR1, CUL9, VWA1, C19orf73, AGO1, PAQR6, ZSCAN31, MFSD11, CST6, MYL5, LOC257152, NKX3-2, ZNF350, PIBF1, MEFV, MYO1D, DUSP2, NRGN, IL22, ZBTB22, THNSL1, DOCK1
